Organism: Homo sapiens
Source: Harmonizome dataset NIBR DRUG-seq U2OS MoA Box Gene Expression Profiles
Set type: drug perturbation
Association: gene-drug perturbation associations by differential expression of gene following drug perturbation
Measurement: gene expression by RNA-seq

Increased expression (7):
- RPS9 (ribosomal protein S9)
- RPS15 (ribosomal protein S15)
- CDC20 (cell division cycle 20)
- TIMP1 (TIMP metallopeptidase inhibitor 1)
- NME1-NME2 (NME1-NME2 readthrough)
- IL1A (interleukin 1 alpha)
- TRMT112 (tRNA methyltransferase activator subunit 11-2)

Decreased expression (3):
HIP1, L2HGDH, YTHDF2

Gene set: AA-43-BW50_0.1uM
Dose=0.1uM, Celecoxib, Cyclooxygenase-2 Inhibitors;Angiogenesis Inhibitors targeting PTGS2, SC5D, CASP3 (Novartis, 2662)
Link: https://pubchem.ncbi.nlm.nih.gov/compound/2662
